Altretamine_HepG2/C3A
Homo sapiens, Harmonizome dataset Tahoe Therapeutics Tahoe 100M Perturbation Atlas

Altretamine perturbation in HepG2/C3A cell line (Tahoe Therapeutics)

Set type: drug perturbation
Association: gene-drug perturbation associations by differential expression of gene following drug perturbation
Measurement: gene expression by RNA-seq

Increased expression (100):
- SERPINA3 (serpin family A member 3)
- FN1 (fibronectin 1)
- EEF2 (eukaryotic translation elongation factor 2)
- PTTG1IP (PTTG1 interacting protein)
- ENO1 (enolase 1)
- FNDC3B (fibronectin type III domain containing 3B)
- KRT8 (keratin 8)
- HSP90AB1 (heat shock protein 90 alpha family class B member 1)
- ROBO1 (roundabout guidance receptor 1)
- SERPINE1 (serpin family E member 1)
- LRMDA (leucine rich melanocyte differentiation associated)
- TF (transferrin)
- PEG3 (paternally expressed 3)
- FBF1 (Fas binding factor 1)
- ATP1A4 (ATPase Na+/K+ transporting subunit alpha 4)
- PTPRM (protein tyrosine phosphatase receptor type M)
- APOB (apolipoprotein B)
- EML4 (EMAP like 4)
- LYZ (lysozyme)
- KRT18 (keratin 18)
- CALR (calreticulin)
- NKD1 (NKD inhibitor of Wnt signaling pathway 1)
- CCL20 (C-C motif chemokine ligand 20)
- TMEM123 (transmembrane protein 123)
- SESTD1 (SEC14 and spectrin domain containing 1)
- ITPR2 (inositol 1,4,5-trisphosphate receptor type 2)
- VEGFA (vascular endothelial growth factor A)
- APOA1 (apolipoprotein A1)
- ACSL4 (acyl-CoA synthetase long chain family member 4)
- MAP4K3 (mitogen-activated protein kinase kinase kinase kinase 3)
- YWHAE (tyrosine 3-monooxygenase/tryptophan 5-monooxygenase activation protein epsilon)
- LMCD1 (LIM and cysteine rich domains 1)
- HSP90B1 (heat shock protein 90 beta family member 1)
- FAT1 (FAT atypical cadherin 1)
- ZNF292 (zinc finger protein 292)
- ABCA1 (ATP binding cassette subfamily A member 1)
- STK17A (serine/threonine kinase 17a)
- ADGRG6 (adhesion G protein-coupled receptor G6)
- APOA2 (apolipoprotein A2)
- RASGRF2 (Ras protein specific guanine nucleotide releasing factor 2)
- ELL2 (elongation factor for RNA polymerase II 2)
- PTK2 (protein tyrosine kinase 2)
- ARHGAP12 (Rho GTPase activating protein 12)
- TNFAIP3 (TNF alpha induced protein 3)
- CRLS1 (cardiolipin synthase 1)
- DSPP (dentin sialophosphoprotein)
- VPS54 (VPS54 subunit of GARP complex)
- UBA6 (ubiquitin like modifier activating enzyme 6)
- MATN3 (matrilin 3)
- ACTG1 (actin gamma 1)
- ARHGAP26 (Rho GTPase activating protein 26)
- DDIT4 (DNA damage inducible transcript 4)
- AHR (aryl hydrocarbon receptor)
- SBF2 (SET binding factor 2)
- TMED2 (transmembrane p24 trafficking protein 2)
- TPM4 (tropomyosin 4)
- APP (amyloid beta precursor protein)
- PLA2G2A (phospholipase A2 group IIA)
- EGR1 (early growth response 1)
- RNF19A (ring finger protein 19A, RBR E3 ubiquitin protein ligase)
- BHLHE40 (basic helix-loop-helix family member e40)
- PABPC1 (poly(A) binding protein cytoplasmic 1)
- MAML2 (mastermind like transcriptional coactivator 2)
- TM4SF1 (transmembrane 4 L six family member 1)
- SPTBN1 (spectrin beta, non-erythrocytic 1)
- EPS8 (EGFR pathway substrate 8, signaling adaptor)
- ACSS3 (acyl-CoA synthetase short chain family member 3)
- TANC1 (tetratricopeptide repeat, ankyrin repeat and coiled-coil containing 1)
- GPAM (glycerol-3-phosphate acyltransferase, mitochondrial)
- ARHGAP9 (Rho GTPase activating protein 9)
- ITGAV (integrin subunit alpha V)
- LSM14A (LSM14A mRNA processing body assembly factor)
- PGK1 (phosphoglycerate kinase 1)
- EIF4B (eukaryotic translation initiation factor 4B)
- TXNRD1 (thioredoxin reductase 1)
- KIZ (kizuna centrosomal protein)
- PLIN2 (perilipin 2)
- WAC (WW domain containing adaptor with coiled-coil)
- GABBR1 (gamma-aminobutyric acid type B receptor subunit 1)
- UBR4 (ubiquitin protein ligase E3 component n-recognin 4)
- TMED9 (transmembrane p24 trafficking protein 9)
- PPP2R5E (protein phosphatase 2 regulatory subunit B'epsilon)
- LCOR (ligand dependent nuclear receptor corepressor)
- HERC4 (HECT and RLD domain containing E3 ubiquitin protein ligase 4)
- CALD1 (caldesmon 1)
- DNAJA2 (DnaJ heat shock protein family (Hsp40) member A2)
- PAN3 (poly(A) specific ribonuclease subunit PAN3)
- MSI2 (musashi RNA binding protein 2)
- SCN9A (sodium voltage-gated channel alpha subunit 9)
- CLTB (clathrin light chain B)
- ARID5B (AT-rich interaction domain 5B)
- AFDN (afadin, adherens junction formation factor)
- PSMD14 (proteasome 26S subunit, non-ATPase 14)
- MAPRE1 (microtubule associated protein RP/EB family member 1)
- CDH2 (cadherin 2)
- ENAH (ENAH actin regulator)
- TPD52 (tumor protein D52)
- PTPN12 (protein tyrosine phosphatase non-receptor type 12)
- B2M (beta-2-microglobulin)
- SNTB1 (syntrophin beta 1)

Decreased expression (100):
- SERPINA1 (serpin family A member 1)
- ITGA2 (integrin subunit alpha 2)
- PLCB1 (phospholipase C beta 1)
- IGF2 (insulin like growth factor 2)
- MT2A (metallothionein 2A)
- SVIL (supervillin)
- RPL11 (ribosomal protein L11)
- IGFBP1 (insulin like growth factor binding protein 1)
- RPS6 (ribosomal protein S6)
- PDGFB (platelet derived growth factor subunit B)
- SMAD3 (SMAD family member 3)
- GAPDH (glyceraldehyde-3-phosphate dehydrogenase)
- RPS2 (ribosomal protein S2)
- PLOD2 (procollagen-lysine,2-oxoglutarate 5-dioxygenase 2)
- ERRFI1 (ERBB receptor feedback inhibitor 1)
- RPL37A (ribosomal protein L37a)
- EPAS1 (endothelial PAS domain protein 1)
- NDRG1 (N-myc downstream regulated 1)
- LOC112694756 (uncharaterized LOC112694756)
- APLP2 (amyloid beta precursor like protein 2)
- BCL2L1 (BCL2 like 1)
- RBM39 (RNA binding motif protein 39)
- FOXP1 (forkhead box P1)
- ATXN1 (ataxin 1)
- PDLIM5 (PDZ and LIM domain 5)
- UBXN4 (UBX domain protein 4)
- ERO1A (endoplasmic reticulum oxidoreductase 1 alpha)
- ITGB5 (integrin subunit beta 5)
- LCN2 (lipocalin 2)
- NAP1L1 (nucleosome assembly protein 1 like 1)
- STAT1 (signal transducer and activator of transcription 1)
- EIF2AK2 (eukaryotic translation initiation factor 2 alpha kinase 2)
- TAF1D (TATA-box binding protein associated factor, RNA polymerase I subunit D)
- KCMF1 (potassium channel modulatory factor 1)
- FLNB (filamin B)
- RPL36 (ribosomal protein L36)
- EIF4G3 (eukaryotic translation initiation factor 4 gamma 3)
- PITPNC1 (phosphatidylinositol transfer protein cytoplasmic 1)
- PAPOLA (poly(A) polymerase alpha)
- EEF1A1 (eukaryotic translation elongation factor 1 alpha 1)
- TBC1D22A (TBC1 domain family member 22A)
- ABCA5 (ATP binding cassette subfamily A member 5)
- RPL38 (ribosomal protein L38)
- RPL9 (ribosomal protein L9)
- PRKCA (protein kinase C alpha)
- ADARB1 (adenosine deaminase RNA specific B1)
- ZSWIM5 (zinc finger SWIM-type containing 5)
- SMURF2 (SMAD specific E3 ubiquitin protein ligase 2)
- USP34 (ubiquitin specific peptidase 34)
- HPCAL1 (hippocalcin like 1)
- FAM107B (family with sequence similarity 107 member B)
- RPL30 (ribosomal protein L30)
- MED13L (mediator complex subunit 13L)
- KYNU (kynureninase)
- CPEB4 (cytoplasmic polyadenylation element binding protein 4)
- CSGALNACT2 (chondroitin sulfate N-acetylgalactosaminyltransferase 2)
- GOLGB1 (golgin B1)
- RPL37 (ribosomal protein L37)
- DHRS2 (dehydrogenase/reductase 2)
- EIF4G2 (eukaryotic translation initiation factor 4 gamma 2)
- PTMA (prothymosin alpha)
- ARID1B (AT-rich interaction domain 1B)
- MAP1LC3B (microtubule associated protein 1 light chain 3 beta)
- RPL19 (ribosomal protein L19)
- ACSL3 (acyl-CoA synthetase long chain family member 3)
- SLC2A3 (solute carrier family 2 member 3)
- DHRS3 (dehydrogenase/reductase 3)
- AAK1 (AP2 associated kinase 1)
- RPL6 (ribosomal protein L6)
- SPATS2L (spermatogenesis associated serine rich 2 like)
- RBM33 (RNA binding motif protein 33)
- TNFSF14 (TNF superfamily member 14)
- HMGA1 (high mobility group AT-hook 1)
- RASA2 (RAS p21 protein activator 2)
- RPL26 (ribosomal protein L26)
- GPBP1 (GC-rich promoter binding protein 1)
- RPS16 (ribosomal protein S16)
- RIGI (RNA sensor RIG-I)
- ERN1 (endoplasmic reticulum to nucleus signaling 1)
- RPLP1 (ribosomal protein lateral stalk subunit P1)
- ENKUR (enkurin, TRPC channel interacting protein)
- INTS6 (integrator complex subunit 6)
- MAPK8 (mitogen-activated protein kinase 8)
- SDC4 (syndecan 4)
- AKAP12 (A-kinase anchoring protein 12)
- NRIP1 (nuclear receptor interacting protein 1)
- ASAP1 (ArfGAP with SH3 domain, ankyrin repeat and PH domain 1)
- ATP5F1B (ATP synthase F1 subunit beta)
- ZSWIM6 (zinc finger SWIM-type containing 6)
- SNX9 (sorting nexin 9)
- RPS5 (ribosomal protein S5)
- PIBF1 (progesterone immunomodulatory binding factor 1)
- GCLC (glutamate-cysteine ligase catalytic subunit)
- MLLT10 (MLLT10 histone lysine methyltransferase DOT1L cofactor)
- HIVEP1 (HIVEP zinc finger 1)
- CLTC (clathrin heavy chain)
- RPL7 (ribosomal protein L7)
- MACF1 (microtubule actin crosslinking factor 1)
- MCL1 (MCL1 apoptosis regulator, BCL2 family member)
- SKI (SKI proto-oncogene)
